# ADAMTS7

Organism: Homo sapiens
Source: CM4AI KOLF21J CRISPRi Gene Perturbation Atlas, Harmonizome

Up-regulated genes (192):
STAP1, GPAT2, CA6, TLX3, HAO2, PGR, TMEM156, APOL1, MIXL1, INPP4A, PLCZ1, OLIG3, FAM107B, PDCD1, ABCB9, ADRB3, ELOA2, DUOX2, ZNF541, CAVIN4, TCF23, SCNN1G, CMTM5, ZC3H14, SLC6A1,
ZNF383, CHRND, MMP13, MIP, CTSS, CASQ2, TRIM31, FBXO47, ICAM2, KLHL30, LBHD2, PTCD1, CCDC7, PRDM9, STRN4, PLA1A, HLF, MYO1A, C19orf67, UCP1, ADGRG4, TYR, NPIPB8, TSLIG1, TKTL1,
CDSN, C2CD4A, VPREB3, HPD, C1orf162, GPR50, MAGEB2, NXPE2, MUC20, ACOX1, NPIPB9, LOC124909439, PRG2, SLC18A3, GDNF, PMCH, FABP12, OLFML1, CFAP107, SNRPA, INSRR, SLC40A1, AMER2, PTCRA, EID2,
ANKRD30A, OR51M1, RPN2, MEP1A, FOXL1, CAV2, ELANE, CEP83, PDCD1LG2, RGS13, MAS1, EMILIN1, ITGBL1, HEATR9, SULT1C3, SPDYE6, NSMF, LDHB, ZNF750, BCO2, MMEL1, ADAM18, TFPI, TOMM20L, MC5R,
BFSP2, ESAM, OR2AG1, ZG16, SDR16C5, IRAG2, CLDN14, SEPTIN6, C20orf204, STRA8, PCDHB9, FCER2, H4C11, ZMYM6, SHOC1, ITLN1, RHOXF2, GCNT3, PRSS53, ULBP1, PATE1, DMRT1, CCDC50, CROCC2, CPSF4L,
NRN1, TNFRSF13B, CGB3, UCP2, MYH1, RUFY4, PTGER1, SERPINB8, SRARP, MYH8, TFEC, FANCC, B3GNT8, CLPSL1, BCL2L15, CDC20B, GPD1, ZNF366, SPNS2, LAMB4, ZNF467, ACBD6, COL17A1, NXPE1, SMIM35,
TGM6, PF4V1, VIT, KLK15, WNT2, OR6F1, LRRC24, CTSD, PROX2, SLC22A13, RPL5, GRXCR1, SNTG1, BTBD16, ANGPTL5, SPINK6, PLET1, KLK12, MDM2, BSND, GREM1, AHSG, F13B, ST6GALNAC1, ASB5,
CSAG3, IZUMO4, EXOC3L4, NCKAP1L, HNF1A, FBXO2, MYBPC3, GSTT4, FGFBP2, ADGRF5, NTN3, ITK, EFCC1, SIRPD, GFPT1, POU4F2, NDUFAF1
